Organism: Homo sapiens
Source: Harmonizome dataset DeepCoverMOA Drug Mechanisms of Action
Set type: drug perturbation
Association: gene-small molecule associations by differential expression of gene following small molecule perturbation
Measurement: protein expression by mass spectrometry

High expression (100):
TRIM29, CDKN3, THAP9, NIBAN1, PRELID3B, KMT2B, ADAMTS14, MCL1, TMC5, COL17A1, NRP1, UPP1, ZNF354B, TMEM231, PCK2, ZBTB46, NR1D2, SMIM26, BRSK2, TRPM7, SERPINB8, NHSL1, SERPINE1, APOE, COL7A1,
ADCK1, SIAH2, TRAF3IP2, SLFN5, ICAM1, ABHD4, RBCK1, PLEKHN1, MARCKS, SLC1A4, LRP6, CCDC158, ATF6B, IFRD1, DNAJB9, ABHD3, R3HDM4, TMEM94, ASNS, ANK2, TC2N, OGFOD2, RALGAPA1, RAP1B, ERO1B,
ARG2, TGOLN2, MT1L, PIP5K1A, LYST, VAV2, SOX6, FHIT, SYTL2, PRMT6, SLC38A1, ALAS1, SETD6, LRATD2, IGFBP6, LAMA3, LZTS1, SLC7A1, SLC38A2, PSPH, HES1, GPT2, MTUS2, EED, TFAP4,
B4GALT4, SGMS2, ARHGEF10L, LAMC2, PHGDH, CA8, CALHM2, PGPEP1, FBXO17, TTLL4, TMEM177, MAP1B, CLSTN3, NIPA1, TACSTD2, IFIT1, MT1X, KDELR1, ARHGAP23, HYAL2, ERN1, PLK2, CCN2, AASDH, B4GALNT1

Low expression (100):
- ZNF483 (zinc finger protein 483)
- HSP90AB4P (heat shock protein 90 alpha family class B member 4, pseudogene)
- DEGS1 (delta 4-desaturase, sphingolipid 1)
- CRIM1 (cysteine rich transmembrane BMP regulator 1)
- RNF220 (ring finger protein 220)
- ANGPTL4 (angiopoietin like 4)
- MTRF1 (mitochondrial translation release factor 1)
- ARSK (arylsulfatase family member K)
- OPA3 (outer mitochondrial membrane lipid metabolism regulator OPA3)
- RHBDD2 (rhomboid domain containing 2)
- MLF1 (myeloid leukemia factor 1)
- NDUFB8 (NADH:ubiquinone oxidoreductase subunit B8)
- TSPAN4 (tetraspanin 4)
- LOXL2 (lysyl oxidase like 2)
- PHLPP2 (PH domain and leucine rich repeat protein phosphatase 2)
- GLG1 (golgi glycoprotein 1)
- SLC25A29 (solute carrier family 25 member 29)
- PSEN2 (presenilin 2)
- ENDOG (endonuclease G)
- ZBTB38 (zinc finger and BTB domain containing 38)
- HSP90AB3P (heat shock protein 90 alpha family class B member 3, pseudogene)
- DES (desmin)
- DDX60 (DExD/H-box helicase 60)
- NPW (neuropeptide W)
- PEG10 (paternally expressed 10)
- S100A5 (S100 calcium binding protein A5)
- MYBPC1 (myosin binding protein C1)
- COX7A2 (cytochrome c oxidase subunit 7A2)
- NR4A1 (nuclear receptor subfamily 4 group A member 1)
- PRF1 (perforin 1)
- AMN1 (antagonist of mitotic exit network 1 homolog)
- CYP24A1 (cytochrome P450 family 24 subfamily A member 1)
- TMEM126B (transmembrane protein 126B)
- ABCB1 (ATP binding cassette subfamily B member 1)
- TTPAL (alpha tocopherol transfer protein like)
- CIB1 (calcium and integrin binding 1)
- KDM3A (lysine demethylase 3A)
- MNT (MAX network transcriptional repressor)
- MTSS2 (MTSS I-BAR domain containing 2)
- GAS2L3 (growth arrest specific 2 like 3)
- ZNF320 (zinc finger protein 320)
- TMEM184C (transmembrane protein 184C)
- ALG14 (ALG14 UDP-N-acetylglucosaminyltransferase subunit)
- NADK (NAD kinase)
- SEC14L1 (SEC14 like lipid binding 1)
- SLCO4A1 (solute carrier organic anion transporter family member 4A1)
- RIBC2 (RIB43A domain with coiled-coils 2)
- PDE7A (phosphodiesterase 7A)
- H1-4 (H1.4 linker histone, cluster member)
- PTPMT1 (protein tyrosine phosphatase mitochondrial 1)
- B4GAT1 (beta-1,4-glucuronyltransferase 1)
- PAQR7 (progestin and adipoQ receptor family member 7)
- GALNT3 (polypeptide N-acetylgalactosaminyltransferase 3)
- SLC25A21 (solute carrier family 25 member 21)
- RCAN1 (regulator of calcineurin 1)
- FCHO1 (FCH and mu domain containing endocytic adaptor 1)
- PSRC1 (proline and serine rich coiled-coil 1)
- COA7 (cytochrome c oxidase assembly factor 7)
- FKTN (fukutin)
- PFKFB4 (6-phosphofructo-2-kinase/fructose-2,6-biphosphatase 4)
- ELOF1 (elongation factor 1)
- KLHL21 (kelch like family member 21)
- ACTR3B (actin related protein 3B)
- SOAT1 (sterol O-acyltransferase 1)
- GCAT (glycine C-acetyltransferase)
- OTUB2 (OTU deubiquitinase, ubiquitin aldehyde binding 2)
- MIPOL1 (mirror-image polydactyly 1)
- TXNDC16 (thioredoxin domain containing 16)
- DOCK11 (dedicator of cytokinesis 11)
- ARID5B (AT-rich interaction domain 5B)
- MICOS10 (mitochondrial contact site and cristae organizing system subunit 10)
- MPP2 (MAGUK p55 scaffold protein 2)
- ZNF532 (zinc finger protein 532)
- UBOX5 (U-box domain containing 5)
- NFE2L1 (NFE2 like bZIP transcription factor 1)
- PHF19 (PHD finger protein 19)
- SHANK3 (SH3 and multiple ankyrin repeat domains 3)
- LYPD3 (LY6/PLAUR domain containing 3)
- NDUFA12 (NADH:ubiquinone oxidoreductase subunit A12)
- IREB2 (iron responsive element binding protein 2)
- RNF26 (ring finger protein 26)
- IFT22 (intraflagellar transport 22)
- ADCK5 (aarF domain containing kinase 5)
- NDUFB9 (NADH:ubiquinone oxidoreductase subunit B9)
- LRP4 (LDL receptor related protein 4)
- NDUFA7 (NADH:ubiquinone oxidoreductase subunit A7)
- RBMS1 (RNA binding motif single stranded interacting protein 1)
- BSN (bassoon presynaptic cytomatrix protein)
- PLOD2 (procollagen-lysine,2-oxoglutarate 5-dioxygenase 2)
- SDF4 (stromal cell derived factor 4)
- PRR3 (proline rich 3)
- NUDT7 (nudix hydrolase 7)
- NDUFB7 (NADH:ubiquinone oxidoreductase subunit B7)
- TSPAN14 (tetraspanin 14)
- MRPS18C (mitochondrial ribosomal protein S18C)
- H3C1 (H3 clustered histone 1)
- PPTC7 (protein phosphatase targeting COQ7)
- LINS1 (lines homolog 1)
- NDUFB4 (NADH:ubiquinone oxidoreductase subunit B4)
- APOL2 (apolipoprotein L2)

Set: MK 886
Link: https://pubchem.ncbi.nlm.nih.gov/compound/3651377
